Gene set: CPC009 HEPG2 6H-BRD-A05565054-10.0
Species: Homo sapiens
Database: Enrichr library LINCS L1000 Chem Pert
Set type: genes differentially expressed after treatment with a drug or compound
Resource: https://clue.io/

Up-regulated or higher (37):
- ADRB1 (adrenoceptor beta 1)
- REEP4 (receptor accessory protein 4)
- UTP25 (UTP25 small subunit processome component)
- ZNF646 (zinc finger protein 646)
- NRG1 (neuregulin 1)
- GNG5 (G protein subunit gamma 5)
- NR3C1 (nuclear receptor subfamily 3 group C member 1)
- NR0B2 (nuclear receptor subfamily 0 group B member 2)
- GYG2 (glycogenin 2)
- IL6ST (interleukin 6 cytokine family signal transducer)
- CAST (calpastatin)
- ALG12 (ALG12 alpha-1,6-mannosyltransferase)
- NEU2 (neuraminidase 2)
- USP14 (ubiquitin specific peptidase 14)
- AMZ2 (archaelysin family metallopeptidase 2)
- NR0B1 (nuclear receptor subfamily 0 group B member 1)
- CNPY3 (canopy FGF signaling regulator 3)
- ADRA1A (adrenoceptor alpha 1A)
- FRMPD1 (FERM and PDZ domain containing 1)
- NAXD (NAD(P)HX dehydratase)
- IL16 (interleukin 16)
- CLPX (caseinolytic mitochondrial matrix peptidase chaperone subunit X)
- PRODH (proline dehydrogenase 1)
- IER3 (immediate early response 3)
- DSG2 (desmoglein 2)
- BMAL1 (basic helix-loop-helix ARNT like 1)
- MARS1 (methionyl-tRNA synthetase 1)
- CASKIN2 (CASK interacting protein 2)
- IGLV6-57 (immunoglobulin lambda variable 6-57)
- WASHC3 (WASH complex subunit 3)
- SIGLEC8 (sialic acid binding Ig like lectin 8)
- BRD3OS (BRD3 opposite strand)
- CMAS (cytidine monophosphate N-acetylneuraminic acid synthetase)
- THAP9 (THAP domain containing 9)
- OGT (O-linked N-acetylglucosamine (GlcNAc) transferase)
- ASPH (aspartate beta-hydroxylase)
- BNC2 (basonuclin zinc finger protein 2)

Down-regulated or lower (30):
CHD7 ATG12 PPP2R3C DUSP4 ABCC6 APEH DR1 AP3S2 CASP10 SMAD3 CSNK2A1 BMP3 INPP5D DDX19A ABCC8 ATXN7L1 RETREG2 KRIT1 ATXN1 DNAAF2 CD55 CD53 ATP6V1C1 GABRA4 GOLGA2
ADD3 BAIAP2 BABAM2 CPS1-IT1 CPS1
